Organism: Homo sapiens
Source: Enrichr library LINCS L1000 Chem Pert
Set type: genes differentially expressed after treatment with a drug or compound
Resource: https://clue.io/

Up-regulated or higher (78):
- ADH5 (alcohol dehydrogenase 5 (class III), chi polypeptide)
- AKAP13 (A-kinase anchoring protein 13)
- AKAP8L (A-kinase anchoring protein 8 like)
- ALDOB (aldolase, fructose-bisphosphate B)
- AMT (aminomethyltransferase)
- AMZ2 (archaelysin family metallopeptidase 2)
- ANKRA2 (ankyrin repeat family A member 2)
- ANKRD12 (ankyrin repeat domain 12)
- APOE (apolipoprotein E)
- ATAD2 (ATPase family AAA domain containing 2)
- ATG4B (autophagy related 4B cysteine peptidase)
- B3GALT1 (beta-1,3-galactosyltransferase 1)
- BNC2 (basonuclin zinc finger protein 2)
- BSPRY (B-box and SPRY domain containing)
- BTN2A2 (butyrophilin subfamily 2 member A2)
- C5 (complement C5)
- CACNA1I (calcium voltage-gated channel subunit alpha1 I)
- CALM3 (calmodulin 3)
- CANT1 (calcium activated nucleotidase 1)
- CCL25 (C-C motif chemokine ligand 25)
- CCR3 (C-C motif chemokine receptor 3)
- CD81 (CD81 molecule)
- CDHR1 (cadherin related family member 1)
- CEACAM7 (CEA cell adhesion molecule 7)
- CENPC (centromere protein C)
- CEP97 (centrosomal protein 97)
- CLN3 (CLN3 lysosomal/endosomal transmembrane protein, battenin)
- CNGB3 (cyclic nucleotide gated channel subunit beta 3)
- COL11A2 (collagen type XI alpha 2 chain)
- CRISP3 (cysteine rich secretory protein 3)
- CXCR1 (C-X-C motif chemokine receptor 1)
- CYLD (CYLD lysine 63 deubiquitinase)
- DDX18 (DEAD-box helicase 18)
- DDX4 (DEAD-box helicase 4)
- DICER1 (dicer 1, ribonuclease III)
- DMP1 (dentin matrix acidic phosphoprotein 1)
- DTL (denticleless E3 ubiquitin protein ligase adapter)
- DVL1 (dishevelled segment polarity protein 1)
- EML3 (EMAP like 3)
- EP300 (EP300 lysine acetyltransferase)
- ERGIC3 (ERGIC and golgi 3)
- ERLIN1 (ER lipid raft associated 1)
- FANCL (FA complementation group L)
- FN1 (fibronectin 1)
- FOXC2 (forkhead box C2)
- GTF2E2 (general transcription factor IIE subunit 2)
- HADHA (hydroxyacyl-CoA dehydrogenase trifunctional multienzyme complex subunit alpha)
- HEMK1 (HemK methyltransferase 1, mitochondrial release factors N(5)-glutamine)
- HFE (homeostatic iron regulator)
- HSP90B1 (heat shock protein 90 beta family member 1)
- HSPH1 (heat shock protein family H (Hsp110) member 1)
- IGHM (immunoglobulin heavy constant mu)
- INVS (inversin)
- KLHL21 (kelch like family member 21)
- KRT12 (keratin 12)
- LOXL1 (lysyl oxidase like 1)
- LYRM1 (LYR motif containing 1)
- MELK (maternal embryonic leucine zipper kinase)
- NR0B1 (nuclear receptor subfamily 0 group B member 1)
- NR0B2 (nuclear receptor subfamily 0 group B member 2)
- NREP (neuronal regeneration related protein)
- PHGDH (phosphoglycerate dehydrogenase)
- PLXDC1 (plexin domain containing 1)
- POLD4 (DNA polymerase delta 4, accessory subunit)
- POLG2 (DNA polymerase gamma 2, accessory subunit)
- PTK2B (protein tyrosine kinase 2 beta)
- RITA1 (RBPJ interacting and tubulin associated 1)
- RNF34 (ring finger protein 34)
- RPAP1 (RNA polymerase II associated protein 1)
- SMC1A (structural maintenance of chromosomes 1A)
- STIMATE (STIM activating enhancer)
- SYNGR3 (synaptogyrin 3)
- TADA3 (transcriptional adaptor 3)
- TMEM258 (transmembrane protein 258)
- TMEM97 (transmembrane protein 97)
- UBE2L6 (ubiquitin conjugating enzyme E2 L6)
- UBE3B (ubiquitin protein ligase E3B)
- ZNF586 (zinc finger protein 586)

Down-regulated or lower (22):
- ABLIM1 (actin binding LIM protein 1)
- AGPAT1 (1-acylglycerol-3-phosphate O-acyltransferase 1)
- ANO10 (anoctamin 10)
- ATXN1 (ataxin 1)
- B3GALT2 (beta-1,3-galactosyltransferase 2)
- BBS10 (Bardet-Biedl syndrome 10)
- BCL6 (BCL6 transcription repressor)
- CD163 (CD163 molecule)
- DPT (dermatopontin)
- DUSP3 (dual specificity phosphatase 3)
- FKBP4 (FKBP prolyl isomerase 4)
- HSPA13 (heat shock protein family A (Hsp70) member 13)
- IREB2 (iron responsive element binding protein 2)
- ITPR1 (inositol 1,4,5-trisphosphate receptor type 1)
- MFSD1 (major facilitator superfamily domain containing 1)
- MTCL1 (microtubule crosslinking factor 1)
- QTGAL (queuosine-tRNA galactosyltransferase)
- RBMS1 (RNA binding motif single stranded interacting protein 1)
- SMNDC1 (survival motor neuron domain containing 1)
- TEAD3 (TEA domain transcription factor 3)
- YRDC (yrdC N6-threonylcarbamoyltransferase domain containing)
- ZNF451 (zinc finger protein 451)

Gene list: CPC009 VCAP 6H-BRD-K28366633-10.0
